BRD-K21680192_mitoxantrone_MDAMB231_24_h_1.11_um
Homo sapiens, Harmonizome dataset LINCS L1000 CMAP Signatures of Differentially Expressed Genes for Small Molecules

Set type: small molecule perturbation
Association: gene-small molecule associations by differential expression of gene following small molecule perturbation
Measurement: gene expression by L1000 assay

Increased expression (112):
PERP GLRX HEY1 FUCA1 NTS TMSB15A SMARCD2 EFS DUSP2 BCL11A S100A8 ID4 DSP MMP1 CCL4 ADM CYB5A APOLD1 GADD45B H2AC6 THAP11 THY1 CTSS GAS1 ABCG1
H2BC12 NR4A3 CD200 ICAM1 TBX3 FKBP14 FABP5 RGCC OPN3 EGR1 HES1 KCNJ2 JAG1 HBB NUPR1 MCOLN1 SNAP25 HMGN5 TIMP3 BCL2 TMEM45A CD36 ZFP36L2 HCAR3 SPON2
XIST ZFP36 HLA-DQB1 CXCL5 ATP2A3 IL1RN SCGB1A1 FOSB SLPI SERPINB9 ADH1B S100A9 VTCN1 IL1R1 CPM CD48 CDKN1A UBL5 COLEC12 BAMBI HLA-DQA1 JUNB HSD11B1 IL1B SOD2
PIK3R3 POLR2K PLVAP CXCL13 AQP3 GUCY1B1 TSPAN7 SQLE LDB2 FAM117A ITM2A H2BC8 MMP12 THBS2 TCF4 NR4A1 CD52 SOX4 TSC22D3 DBI ADAMTS1 RARRES2 EGR3 ID3 1060P11.3
ATF3 OLR1 VWF CBR3 EGR2 KRT17 TSPAN13 MEF2C IGFBP3 LITAF ADGRG2 EPHX1

Decreased expression (69):
AREG, CCND1, ANXA3, LASP1, NET1, RRM2, FOSL1, MGLL, CCNA2, PTX3, MAP4K4, AP2B1, USP7, ANKRD27, CDCP1, NUP85, XPO7, TRAF3, SMURF2, DERA, MELK, SLC7A1, NR2F2, MACF1, QDPR,
PODXL, FN1, ERLIN1, CTSB, PLAC8, FGFR3, VDAC1, RGS10, DPYD, AHNAK, TCN1, IGFBP7, GMDS, TGM2, SMS, IRS2, IMPDH2, BNIP3, PRKCA, ABR, MKI67, HERC6, MYOF, UAP1, MED13L,
CEP55, MICAL2, FLNB, DUSP3, IL32, UGCG, SLC16A3, ITGA6, CDC42, EREG, TRAM2, RGS4, TFF1, EIF2S3, PAM, ADSL, DLC1, DKK1, AXL
